CPC008 HT29 6H-vu0418947-2-10.0
Homo sapiens, Enrichr library LINCS L1000 Chem Pert

Set type: genes differentially expressed after treatment with a drug or compound
Resource: https://clue.io/

Up-regulated or higher (144):
TBC1D9B, DNASE2, ATP11A, PCDH7, VWA7, CRYGB, IL27RA, CCL25, STX1A, EML4, EIF6, HEMK1, PLCE1, REX1BD, ANP32A, JPT2, ASRGL1, UBE2C, FAM153A, GULP1, GHR, CD44, SORBS3, AASS, SLC2A6,
CHD8, CACNG5, HSD17B11, FAIM, ZKSCAN5, ERLIN1, CDH3, TCERG1, CREM, CCDC59, PAX4, CARMIL1, SCYL3, C11orf71, HAS1, OR2B2, APPBP2, CACNG4, EPS8L1, CCDC22, MAIP1, DGCR11, HNRNPAB, APOE, ARHGEF3,
EHD3, TRIM13, RHOV, UBQLN2, ATP2B1, SMIM8, ADAP2, GTF2H3, ACTG1, CD55, AMDHD2, RRP8, ADCY2, AP1M2, EDEM3, ADH5, DYNC2LI1, PRCP, B9D2, RBM15B, CTBP1, SNCA, CCR9, TLCD3A, FAM149B1,
CPED1, CDHR1, EIF2B3, FOXC2, ITPR1, STXBP2, DCAF10, MPIG6B, ATP8A1, C5, C1QA, DNAH9, AKR1B1, JUN, INTS3, ITGBL1, B4GALT6, CA4, UTP14A, HOMER2, ADCYAP1, ADM, ERG, ANGPTL2, SLC75A1,
BAP1, KIF5C, CBLL1, DDIT4, COL8A2, FBXL12, CDC40, LAP3, ATP2B3, GPC1, ARHGAP28, HLF, AP2S1, BIRC2, AKR1A1, FGF5, HDAC6, GPR22, ASMTL, HDC, NFATC3, SH3BP5, GADD45B, C1QB, ATXN2L,
CFH, HNF4G, BNC2, GRID2, GPR107, CEP76, ELAVL1, F7, NALF1, RFC5, ABCA4, PPP1R14B, GLP2R, TRIO, DDX31, PRKAR1B, STUM, BCLAF1, ATP6V1E1

Down-regulated or lower (54):
- ZNRF4 (zinc and ring finger 4)
- ZP2 (zona pellucida glycoprotein 2)
- CNNM3 (cyclin and CBS domain divalent metal cation transport mediator 3)
- ERBB3 (erb-b2 receptor tyrosine kinase 3)
- SKIC2 (SKI2 subunit of superkiller complex)
- ZRSR2 (zinc finger CCCH-type, RNA binding motif and serine/arginine rich 2)
- ATXN1 (ataxin 1)
- KRT19P2 (keratin 19 pseudogene 2)
- ITCH (itchy E3 ubiquitin protein ligase)
- PCLAF (PCNA clamp associated factor)
- AJAP1 (adherens junctions associated protein 1)
- PSMD10 (proteasome 26S subunit, non-ATPase 10)
- LMX1B (LIM homeobox transcription factor 1 beta)
- KCND3 (potassium voltage-gated channel subfamily D member 3)
- ZNF839 (zinc finger protein 839)
- STAT5B (signal transducer and activator of transcription 5B)
- ZNF84 (zinc finger protein 84)
- LIG3 (DNA ligase 3)
- PRUNE1 (prune exopolyphosphatase 1)
- CLCNKB (chloride voltage-gated channel Kb)
- DCAF6 (DDB1 and CUL4 associated factor 6)
- ATRN (attractin)
- ACOT7 (acyl-CoA thioesterase 7)
- JHY (junctional cadherin complex regulator)
- CNIH1 (cornichon family member 1)
- L1CAM (L1 cell adhesion molecule)
- YRDC (yrdC N6-threonylcarbamoyltransferase domain containing)
- HAB1
- PLCB3 (phospholipase C beta 3)
- CLEC1B (C-type lectin domain family 1 member B)
- KRIT1 (KRIT1 ankyrin repeat containing)
- CRYZ (crystallin zeta)
- QTGAL (queuosine-tRNA galactosyltransferase)
- OXCT1 (3-oxoacid CoA-transferase 1)
- UBE2L6 (ubiquitin conjugating enzyme E2 L6)
- ATP2A3 (ATPase sarcoplasmic/endoplasmic reticulum Ca2+ transporting 3)
- ACTR5 (actin related protein 5)
- EML3 (EMAP like 3)
- ALDOA (aldolase, fructose-bisphosphate A)
- EIF3G (eukaryotic translation initiation factor 3 subunit G)
- ARL1 (ARF like GTPase 1)
- IGF2R (insulin like growth factor 2 receptor)
- ZPBP (zona pellucida binding protein)
- MAPKBP1 (mitogen-activated protein kinase binding protein 1)
- EGFR (epidermal growth factor receptor)
- COPB2 (coat protein complex I subunit beta 2)
- GOLPH3 (golgi phosphoprotein 3)
- GPRASP3 (G protein-coupled receptor associated sorting protein family member 3)
- CRYBB1 (crystallin beta B1)
- MACF1 (microtubule actin crosslinking factor 1)
- PGGT1B (protein geranylgeranyltransferase type I subunit beta)
- OGT (O-linked N-acetylglucosamine (GlcNAc) transferase)
- EED (embryonic ectoderm development)
- ABL1 (ABL proto-oncogene 1, non-receptor tyrosine kinase)
